Organism: Homo sapiens
Source: Enrichr library LINCS L1000 Chem Pert
Set type: genes differentially expressed after treatment with a drug or compound
Resource: https://clue.io/

Up-regulated or higher (61):
ABCA4, ACVR1, ADCY2, ADH5, AOX1, AP3D1, ARHGAP19, ASGR2, ATXN10, BIRC2, BRAP, C19orf53, CAPN10, CCDC81, CD3E, CD55, CDC42EP1, CEP76, CHRNA9, COLGALT2, CPD, CUL9, DCLK1, DEFB1, DKK3,
EIF3M, ERAL1, FAM135A, FLJ42627, FOXG1, FUBP1, GADD45B, GHR, GP6, GRK6, GRN, GTF2H3, ITGBL1, L1CAM, NKAPD1, NQO2, NTRK2, P2RY14, PAX4, PGGHG, PLCE1, PPARG, PPP1R17, RAP1GAP, RBCK1,
RRAGA, SHTN1, SIRT3, STIMATE, TIMCC, XK, ZSWIM1, ZWILCH, ZWINT, ZXDB, ZXDC

Down-regulated or lower (33):
- ALOX5AP (arachidonate 5-lipoxygenase activating protein)
- ANXA2P1 (annexin A2 pseudogene 1)
- ARHGEF2 (Rho/Rac guanine nucleotide exchange factor 2)
- ARPC2 (actin related protein 2/3 complex subunit 2)
- ATXN1 (ataxin 1)
- B4GALT7 (beta-1,4-galactosyltransferase 7)
- CALCRL (calcitonin receptor like receptor)
- CDK4 (cyclin dependent kinase 4)
- CELSR3 (cadherin EGF LAG seven-pass G-type receptor 3)
- CHRNG (cholinergic receptor nicotinic gamma subunit)
- CLEC11A (C-type lectin domain containing 11A)
- EGFR (epidermal growth factor receptor)
- EID1 (EP300 interacting inhibitor of differentiation 1)
- HNRNPH2 (heterogeneous nuclear ribonucleoprotein H2)
- INHBE (inhibin subunit beta E)
- KDELR2 (KDEL endoplasmic reticulum protein retention receptor 2)
- KDM3A (lysine demethylase 3A)
- LYRM1 (LYR motif containing 1)
- NR3C1 (nuclear receptor subfamily 3 group C member 1)
- NR4A2 (nuclear receptor subfamily 4 group A member 2)
- NRL (neural retina leucine zipper)
- OR10J1 (olfactory receptor family 10 subfamily J member 1)
- PHC1 (polyhomeotic homolog 1)
- POLR1HASP (POLR1H antisense, pseudogene)
- PRAF2 (PRA1 domain family member 2)
- PRKCI (protein kinase C iota)
- PTMA (prothymosin alpha)
- TJAP1 (tight junction associated protein 1)
- TJP3 (tight junction protein 3)
- ZNF839 (zinc finger protein 839)
- ZNF84 (zinc finger protein 84)
- ZNRF4 (zinc and ring finger 4)
- ZP2 (zona pellucida glycoprotein 2)

Gene set: CPC007 A549 6H-ncgc00183690-01-10.0
